Organism: Homo sapiens
Source: Enrichr library LINCS L1000 Chem Pert
Set type: genes differentially expressed after treatment with a drug or compound
Resource: https://clue.io/

Up-regulated or higher (87):
- ABCC6 (ATP binding cassette subfamily C member 6)
- APOD (apolipoprotein D)
- AQP1 (aquaporin 1 (Colton blood group))
- ASPM (assembly factor for spindle microtubules)
- ATF3 (activating transcription factor 3)
- AURKA (aurora kinase A)
- BTG3 (BTG anti-proliferation factor 3)
- CCDC28A (coiled-coil domain containing 28A)
- CCL4 (C-C motif chemokine ligand 4)
- CCL5 (C-C motif chemokine ligand 5)
- CCN1 (cellular communication network factor 1)
- CDCA4 (cell division cycle associated 4)
- CDK19 (cyclin dependent kinase 19)
- CENPE (centromere protein E)
- CHI3L1 (chitinase 3 like 1)
- CITED2 (Cbp/p300 interacting transactivator with ED-rich tail 2)
- CKS2 (CDC28 protein kinase regulatory subunit 2)
- COCH (cochlin)
- CRISPLD2 (cysteine rich secretory protein LCCL domain containing 2)
- CXCL12 (C-X-C motif chemokine ligand 12)
- DDIT3 (DNA damage inducible transcript 3)
- DPP4 (dipeptidyl peptidase 4)
- DUSP5 (dual specificity phosphatase 5)
- EGR1 (early growth response 1)
- EGR2 (early growth response 2)
- EGR3 (early growth response 3)
- EVI2A (ecotropic viral integration site 2A)
- EZH2 (enhancer of zeste 2 polycomb repressive complex 2 subunit)
- FOLR1 (folate receptor alpha)
- FOS (Fos proto-oncogene, AP-1 transcription factor subunit)
- FOSB (FosB proto-oncogene, AP-1 transcription factor subunit)
- FOXO4 (forkhead box O4)
- FZD7 (frizzled class receptor 7)
- GADD45A (growth arrest and DNA damage inducible alpha)
- GOLGA8H (golgin A8 family member H)
- GPX4 (glutathione peroxidase 4)
- H4C3 (H4 clustered histone 3)
- HMMR (hyaluronan mediated motility receptor)
- HOXD1 (homeobox D1)
- IFRD1 (interferon related developmental regulator 1)
- IL17RB (interleukin 17 receptor B)
- JUN (Jun proto-oncogene, AP-1 transcription factor subunit)
- KDM6B (lysine demethylase 6B)
- KIF14 (kinesin family member 14)
- KRT14 (keratin 14)
- KRT17 (keratin 17)
- KRT5 (keratin 5)
- MAFF (MAF bZIP transcription factor F)
- MAP1LC3B (microtubule associated protein 1 light chain 3 beta)
- MARCKS (myristoylated alanine rich protein kinase C substrate)
- NCAPD2 (non-SMC condensin I complex subunit D2)
- NDC80 (NDC80 kinetochore complex component)
- NEU1 (neuraminidase 1)
- NFKB2 (nuclear factor kappa B subunit 2)
- NR4A1 (nuclear receptor subfamily 4 group A member 1)
- NUSAP1 (nucleolar and spindle associated protein 1)
- OXTR (oxytocin receptor)
- PAF1 (PAF1 component of Paf1/RNA polymerase II complex)
- PAN2 (poly(A) specific ribonuclease subunit PAN2)
- PEG10 (paternally expressed 10)
- PILRB (paired immunoglobin like type 2 receptor beta)
- PMAIP1 (phorbol-12-myristate-13-acetate-induced protein 1)
- PPP1R15A (protein phosphatase 1 regulatory subunit 15A)
- PPP2R3C (protein phosphatase 2 regulatory subunit B''gamma)
- PTP4A1 (protein tyrosine phosphatase 4A1)
- RAD9A (RAD9 checkpoint clamp component A)
- RBBP8 (RB binding protein 8, endonuclease)
- RELB (RELB proto-oncogene, NF-kB subunit)
- RGS1 (regulator of G protein signaling 1)
- RGS10 (regulator of G protein signaling 10)
- RPS11 (ribosomal protein S11)
- RRAGD (Ras related GTP binding D)
- RSL1D1 (ribosomal L1 domain containing 1)
- SCGB2A2 (secretoglobin family 2A member 2)
- SCYL3 (SCY1 like pseudokinase 3)
- SNHG32 (small nucleolar RNA host gene 32)
- SOX9 (SRY-box transcription factor 9)
- SYNE3 (spectrin repeat containing nuclear envelope family member 3)
- TENT5A (terminal nucleotidyltransferase 5A)
- TESC (tescalcin)
- TRA2A (transformer 2 alpha homolog)
- TSC22D3 (TSC22 domain family member 3)
- TSPAN4 (tetraspanin 4)
- TTK (TTK protein kinase)
- UGT2B28 (UDP glucuronosyltransferase family 2 member B28)
- YKT6 (YKT6 vesicular SNARE protein)
- ZFP36 (ZFP36 zinc finger CCCH-type)

Down-regulated or lower (60):
SSBP2, GLIPR1, SEL1L3, MAGEA3, LOXL2, RAB25, FXYD5, PIK3C2B, AMIGO2, PSD3, MMP12, DEGS1, ALDH1A2, WNT5A, EPHB2, KRT18, CA12, GPRC5A, AGR2, PALLD, SEMA3C, AKR1C2, EFEMP1, CEACAM6, TUBB,
CCL2, PLBD1, RPP25, ABHD6, LBH, CTSZ, TGFBI, IGFBP3, JAG1, ARHGEF3, HEPH, PMEPA1, ARL4C, MGP, TGFBR2, VOPP1, ID1, IGFBP5, PVALB, ECI2, DPYSL2, PFKP, SORD, FLRT2, KCTD12,
TPM4, KRT8, PLOD2, SERPINE2, ACKR3, JCHAIN, CASP6, PLA2G2A, TPM2, USP6NL

Set: LJP006 HCC515 24H-AZD-7762-0.37
